Organism: Homo sapiens
Source: Enrichr library LINCS L1000 Chem Pert Consensus Sigs
Set type: genes differentially expressed after treatment with a drug or compound
Resource: https://maayanlab.cloud/sigcom-lincs/#/Download

Up-regulated or higher (245):
ACSL1 ACTG2 ADIPOQ AKR1B10 AKR1C1 AKR1C2 AKR1C3 ALDH1A3 ALDH3A1 APOBEC3A APOBEC3B AURKB AZGP1 BAG2 BCHE BLVRB BOP1 C1QBP CA2 CALML5 CBS CCNA2 CD36 CDA CDC20
CDCA4 CDKN3 CEBPA CEBPG CENPU CFD CILP CITED2 CKAP4 CKS1B CLC CLU CNBP CNPY3 CRCT1 CSTA CTPS1 CTSG CYB5A CYC1 DAZAP1 DBF4 DCLRE1C DDX39A DEFB1
DES DHCR7 DLGAP5 DNMT3B DSCC1 DSE EIF4EBP1 EIF5 EIF5A ELAVL1 ELK3 ELOVL6 EREG EXOSC5 EXOSC8 FABP5 FASN FOSL1 FPGS FUT9 FXYD6 G0S2 GAL GCLC GCLM
GINS1 GINS2 GNL3 GPC1 GPX3 GUK1 HBD HDAC2 HDDC2 HES1 HMBS HMGB2 HMGCS2 HNRNPAB HSPA14 ID1 IDH2 IDH3A IFRD2 IL1A IL1B IL1RN IMP4 IMPA2 INA
INAVA INPP5A IPO5 KLF10 KLK8 KRT10 KRT16 KYNU L1CAM LCN2 LPL LSM2 LTF LY6D LYZ MAD2L1 MCM10 ME1 MIS18A MLF1 MMP3 MOCOS MPC1 MRPL12 MRPL3
MRPL35 MRPL42 MRPS10 MRPS12 MTERF3 MYBL2 MYC NCAM1 NDN NHP2 NME1 NOP16 NOP56 NQO1 NR0B1 NXT1 ODC1 OIP5 PAICS PAK1IP1 PCK1 PCNA PDSS1 PEX11A PEX3
PFN2 PITX1 PLA2G2A PLAAT1 PLAC8 PLIN1 PLK1 PLN PNO1 POLE2 POLE3 POLR2I PPAT PPIF PPP1R14B PPP1R1A PRKAR2B PRKCD PRMT1 PRPF18 PRPF4 PSCA PSMD8 PSMG1 PTGER3
PTGES PTGES3 PTP4A1 RAB5IF RAD23B RAN RANBP1 RER1 RFC3 RIMS3 RIN2 RNASEH2A RNF138 RPL10 RPP38 RPP40 RPS5 S100A2 S100A7 S100A8 S100A9 S100P SAR1B SELENOT SERBP1
SERPINB2 SFN SIVA1 SLC25A46 SMAD1 SNRPB SNRPG SOX11 SPRR1A SPRR3 SRC SRM SRP72 SRPRB SRSF1 SRSF3 SRSF7 SSBP2 SST STEAP3 STK10 STK26 STRN3 SVIL TEX30
TFR2 TFRC TIMP4 TLR4 TMEM123 TMEM14B TMEM38B TMPO TPD52L1 TRA2B TRIM16 UAP1 UBE2C UBE2M UQCRFS1 URI1 USP1 VRK1 YME1L1 ZEB1

Down-regulated or lower (243):
ABAT, ABCA2, ABHD2, ACSF2, ADAMTS1, ADD3, ADGRF5, AGR2, AGTR1, AHNAK, ANK2, ANOS1, ANXA4, AOC1, APOL1, APOLD1, AQP1, ARID5B, BAG3, BANK1, BAZ2B, BCAM, BHLHE41, C2CD5, C4BPA,
CADM1, CANT1, CAPN3, CCN1, CCN2, CCNG2, CD1A, CD93, CDC42EP3, CDH1, CDK19, CDK5RAP3, CDKN1B, CDKN2A, CEACAM5, CEACAM6, CEMIP, CH25H, CLIC5, CLSTN1, CNOT4, COBL, COL4A3, CSRP2, CST3,
CX3CL1, DAB2, DDAH1, DEPP1, DKK1, DNAJB2, DOCK9, DPY19L1, DRAM1, DST, DUSP4, DUSP6, DYNC1I1, DYNC1LI2, DYNLRB1, EDN1, EGFL6, EHD3, ENO2, ERAP2, ERBB2, ERBB4, ESYT1, ETV5, FAT1,
FAXDC2, FBP1, FGF9, FMO2, FOXO4, FRY, FXR1, FZD2, GABRP, GALC, GAS6, GOLGA8H, GOLIM4, GPC3, GPM6B, GREB1, GRN, GSTK1, HBP1, HCFC1R1, HDAC6, HEPH, HGSNAT, HLA-DOB, HMG20B,
HSD17B11, IDO1, IFI27, IGF2BP2, IRS2, ITGB4, ITGBL1, ITPRID2, JUP, KAT6A, KCNJ2, KDM3A, KDM5A, LAMB2, LAMP3, LBH, LDHB, LEF1, LPCAT1, LRP2, LTBP2, LY75, MACF1, MAGED2, MAGI2,
MAMLD1, MAN2B2, MAOB, MBNL2, MBOAT7, MET, MID1, MINK1, MME, MSLN, MSX1, MT1E, MVP, MYL6B, MYLIP, MYO6, NAV2, NBR1, NDNF, NDRG1, NEBL, NEDD9, NEO1, NEU1, NFAT5,
NKX2-1, NME5, NRN1, NT5E, NTRK2, ORAI3, OSBPL3, PAPSS2, PGGHG, PHIP, PIEZO2, PIGG, PIK3IP1, PLEKHA5, PLEKHB1, PLXNA1, PODXL, PON2, PPP1R16B, PRAME, PRSS23, PTCH1, PTPRK, PTPRN2, PTX3,
PVALB, RABEP2, RALGDS, RAPGEF5, RASA4, RASGRP1, RBM8A, RELB, RETREG2, RFX5, RHBDF1, RNF128, RNF43, RPS6KA2, RUNX1, S100A10, SAP18, SCD5, SCGB1A1, SCPEP1, SDCBP, SEC14L1, SECISBP2L, SERPINA1, SERPINA5,
SERPINI1, SFRP4, SFTPA2, SFTPB, SFTPC, SFTPD, SFXN3, SGK1, SH3YL1, SIDT2, SKAP2, SLC12A2, SLC2A3, SLC2A6, SLC34A2, SLC6A14, SLC75A1, SMARCC2, SNX1, SP110, SPATA20, SPRY1, SPRY2, STX3, SWAP70,
TACSTD2, TAOK3, TCN1, TCTA, TFF3, TFPI, TGM2, TP53I3, TPBG, TPP1, TRIM68, TSC2, TSPAN8, TXNIP, VAMP1, VPS13C, VPS41, WDTC1

Gene set: Troglitazone
